SA-424371
Homo sapiens, Harmonizome dataset LINCS L1000 CMAP Chemical Perturbation Consensus Signatures

Set type: small molecule perturbation
Association: gene-small molecule associations by differential expression of gene following small molecule perturbation
Measurement: gene expression by L1000 assay

Increased expression (1):
NFKB2
